Organism: Rattus norvegicus
Source: Enrichr library TG GATES 2020
Set type: genes differentially expressed in rat or human cells and tissues after a compound
Resource: https://toxico.nibiohn.go.jp/english/

Genes (95):
Abcc8 Afg1l Akap8l Aplp2 Arg2 Atp2b2 Atp8a1 Axin2 Bambi Ca3 Ccdc107 Ccdc66 Cited2 Col1a2 Col4a5 Col5a2 Comp Crot Cux1 Cyb561 Cyp1a1 Cyp1a2 Cyp4a8 Ddit4 Dgkd
Dhrs7 Dipk1a Efemp1 Ehbp1 Eml4 Epb41 Fcna Foxa3 G6pc2 Glcci1 Gnat3 Gria3 Inhba Ip6k2 Itga6 Itsn2 Jund Kcnk5 Klf3 L3hypdh Lepr LOC100910558 Lrat Med13 Mest
Mgll Msantd2 Msmo1 Nr2f2 Nrep Opn3 Paqr9 Pcp4l1 Pdia5 Plce1 Ppia Prmt2ip Proser2 Psmg3 Qtman Rapgef4 Rbm48 Rt1-ec2 Rtf1 Setd5 Sgk1 Sik1 Slc25a25 Slc25a51l1 Slc35a5
Slco1b2 Snrnp48 Spa17 Sparc Stac3 Synj2 Tbl1x Tet3 Thoc2 Tm7sf2 Trib3 Trim36 Tsc22d1 Ubash3a Ugt2b1 Uri1 Zdhhc23 Zeb2 Zfp618 Zkscan1

Gene list: 14d MEX
